Gene list: PF-00539758-00-6379
Species: Homo sapiens
Database: Harmonizome dataset CMAP Signatures of Differentially Expressed Genes for Small Molecules
Set type: small molecule perturbation
Association: gene-small molecule associations by differential expression of gene following small molecule perturbation
Measurement: gene expression by microarray

Increased expression (100):
- ABCC2 (ATP binding cassette subfamily C member 2)
- ACKR5 (atypical chemokine receptor 5)
- ALDH7A1 (aldehyde dehydrogenase 7 family member A1)
- ALDOB (aldolase, fructose-bisphosphate B)
- ANGPTL4 (angiopoietin like 4)
- APAF1 (apoptotic peptidase activating factor 1)
- APOE (apolipoprotein E)
- ARID1A (AT-rich interaction domain 1A)
- ARTN (artemin)
- ATN1 (atrophin 1)
- ATP6V0A1 (ATPase H+ transporting V0 subunit a1)
- BCAN (brevican)
- BLTP1 (bridge-like lipid transfer protein family member 1)
- CACNA2D1 (calcium voltage-gated channel auxiliary subunit alpha2delta 1)
- CACYBP (calcyclin binding protein)
- CADM4 (cell adhesion molecule 4)
- CAMK4 (calcium/calmodulin dependent protein kinase IV)
- CARD14 (caspase recruitment domain family member 14)
- CAV2 (caveolin 2)
- CBS (cystathionine beta-synthase)
- CCNK (cyclin K)
- CD22 (CD22 molecule)
- CD6 (CD6 molecule)
- CHRNB1 (cholinergic receptor nicotinic beta 1 subunit)
- CIC (capicua transcriptional repressor)
- COL1A1 (collagen type I alpha 1 chain)
- CYP3A4 (cytochrome P450 family 3 subfamily A member 4)
- DEPP1 (DEPP autophagy regulator 1)
- DTNB (dystrobrevin beta)
- EMP1 (epithelial membrane protein 1)
- EPX (eosinophil peroxidase)
- ESR1 (estrogen receptor 1)
- ETS1 (ETS proto-oncogene 1, transcription factor)
- EWSR1 (EWS RNA binding protein 1)
- FOS (Fos proto-oncogene, AP-1 transcription factor subunit)
- FOSL2 (FOS like 2, AP-1 transcription factor subunit)
- FZR1 (fizzy and cell division cycle 20 related 1)
- GGT1 (gamma-glutamyltransferase 1)
- GNG7 (G protein subunit gamma 7)
- GPR161 (G protein-coupled receptor 161)
- HNF4A (hepatocyte nuclear factor 4 alpha)
- HS3ST2 (heparan sulfate-glucosamine 3-sulfotransferase 2)
- IFFO1 (intermediate filament family orphan 1)
- IFT122 (intraflagellar transport 122)
- IGFLR1 (IGF like family receptor 1)
- IRF4 (interferon regulatory factor 4)
- ITGB3 (integrin subunit beta 3)
- KANK1 (KN motif and ankyrin repeat domains 1)
- KLHL12 (kelch like family member 12)
- LAMC3 (laminin subunit gamma 3)
- LIPE (lipase E, hormone sensitive type)
- LRRK1 (leucine rich repeat kinase 1)
- MAP7D3 (MAP7 domain containing 3)
- MAPRE3 (microtubule associated protein RP/EB family member 3)
- MLXIPL (MLX interacting protein like)
- MMP15 (matrix metallopeptidase 15)
- MMP16 (matrix metallopeptidase 16)
- MRTFA (myocardin related transcription factor A)
- MYL4 (myosin light chain 4)
- NCOR2 (nuclear receptor corepressor 2)
- NFATC3 (nuclear factor of activated T cells 3)
- NFKB2 (nuclear factor kappa B subunit 2)
- NFKBIB (NFKB inhibitor beta)
- NPFFR1 (neuropeptide FF receptor 1)
- OGA (O-GlcNAcase)
- PCDHGB5 (protocadherin gamma subfamily B, 5)
- PDCD2 (programmed cell death 2)
- PDGFRA (platelet derived growth factor receptor alpha)
- PGLYRP4 (peptidoglycan recognition protein 4)
- PIK3IP1 (phosphoinositide-3-kinase interacting protein 1)
- PLA2G1B (phospholipase A2 group IB)
- PLK3 (polo like kinase 3)
- POU5F1B (POU class 5 homeobox 1B)
- PPFIBP2 (PPFIB scaffold protein 2)
- PRKG2 (protein kinase cGMP-dependent 2)
- PRTN3 (proteinase 3)
- RAB11FIP3 (RAB11 family interacting protein 3)
- RPL23AP53 (ribosomal protein L23a pseudogene 53)
- SAA4 (serum amyloid A4, constitutive)
- SCNN1A (sodium channel epithelial 1 subunit alpha)
- SCNN1B (sodium channel epithelial 1 subunit beta)
- SHOX2 (SHOX homeobox 2)
- SLC6A20 (solute carrier family 6 member 20)
- SRPK2 (SRSF protein kinase 2)
- STAC (SH3 and cysteine rich domain)
- TBC1D2B (TBC1 domain family member 2B)
- TCP11L1 (t-complex 11 like 1)
- TLE4 (TLE family member 4, transcriptional corepressor)
- TLN2 (talin 2)
- TMEM74B (transmembrane protein 74B)
- TNS1 (tensin 1)
- TRIM25 (tripartite motif containing 25)
- TRIM3 (tripartite motif containing 3)
- TRPC4 (transient receptor potential cation channel subfamily C member 4)
- TTLL4 (tubulin tyrosine ligase like 4)
- UBXN1 (UBX domain protein 1)
- VCL (vinculin)
- VIPR1 (vasoactive intestinal peptide receptor 1)
- WNT16 (Wnt family member 16)
- YIF1B (Yip1 interacting factor homolog B, membrane trafficking protein)

Decreased expression (99):
- ALG12 (ALG12 alpha-1,6-mannosyltransferase)
- ANP32A-IT1 (ANP32A intronic transcript 1)
- APOH (apolipoprotein H)
- ARID5A (AT-rich interaction domain 5A)
- ARMCX4 (armadillo repeat containing X-linked 4)
- ASIC3 (acid sensing ion channel subunit 3)
- B3GNT4 (UDP-GlcNAc:betaGal beta-1,3-N-acetylglucosaminyltransferase 4)
- BCAS1 (brain enriched myelin associated protein 1)
- BNC1 (basonuclin zinc finger protein 1)
- CBLC (Cbl proto-oncogene C)
- CCR9 (C-C motif chemokine receptor 9)
- CDK6 (cyclin dependent kinase 6)
- CGA (glycoprotein hormones, alpha polypeptide)
- CLEC7A (C-type lectin domain containing 7A)
- CNIH3 (cornichon family AMPA receptor auxiliary protein 3)
- CNTLN (centlein)
- COL21A1 (collagen type XXI alpha 1 chain)
- COL9A2 (collagen type IX alpha 2 chain)
- COX6A2 (cytochrome c oxidase subunit 6A2)
- CPLX2 (complexin 2)
- CPNE7 (copine 7)
- CPPED1 (calcineurin like phosphoesterase domain containing 1)
- CYP2B7P (cytochrome P450 family 2 subfamily B member 7, pseudogene)
- CYP39A1 (cytochrome P450 family 39 subfamily A member 1)
- DDN (dendrin)
- DPF1 (double PHD fingers 1)
- DSCAM (DS cell adhesion molecule)
- DUSP2 (dual specificity phosphatase 2)
- ERC2 (ELKS/RAB6-interacting/CAST family member 2)
- ERMAP (erythroblast membrane associated protein (Scianna blood group))
- ERO1B (endoplasmic reticulum oxidoreductase 1 beta)
- EYA4 (EYA transcriptional coactivator and phosphatase 4)
- FBXL7 (F-box and leucine rich repeat protein 7)
- FLJ11710
- GLB1L2 (galactosidase beta 1 like 2)
- GNA15 (G protein subunit alpha 15)
- GOLGA2P5 (GOLGA2 pseudogene 5)
- GPR27 (G protein-coupled receptor 27)
- GPRC5D (G protein-coupled receptor class C group 5 member D)
- GRM4 (glutamate metabotropic receptor 4)
- GUCY1B2 (guanylate cyclase 1 soluble subunit beta 2 (pseudogene))
- H2AC15 (H2A clustered histone 15)
- HIVEP3 (HIVEP zinc finger 3)
- IFNW1 (interferon omega 1)
- INE1 (inactivation escape 1)
- IREB2 (iron responsive element binding protein 2)
- IRF8 (interferon regulatory factor 8)
- KCNB1 (potassium voltage-gated channel subfamily B member 1)
- KEL (Kell metallo-endopeptidase (Kell blood group))
- KIFC3 (kinesin family member C3)
- LEFTY1 (left-right determination factor 1)
- LHPP (phospholysine phosphohistidine inorganic pyrophosphate phosphatase)
- LIPF (lipase F, gastric type)
- LMTK2 (lemur tail kinase 2)
- MEGF8 (multiple EGF like domains 8)
- MIP (major intrinsic protein of lens fiber)
- NECAB2 (N-terminal EF-hand calcium binding protein 2)
- NPIPB3 (nuclear pore complex interacting protein family member B3)
- NPY4R (neuropeptide Y receptor Y4)
- NXF2 (nuclear RNA export factor 2)
- ODF2 (outer dense fiber of sperm tails 2)
- OTOR (otoraplin)
- P2RY6 (pyrimidinergic receptor P2Y6)
- PCDHGA8 (protocadherin gamma subfamily A, 8)
- PER3 (period circadian regulator 3)
- PICK1 (protein interacting with PRKCA 1)
- POLL (DNA polymerase lambda)
- POPDC2 (popeye domain cAMP effector 2)
- PTPRS (protein tyrosine phosphatase receptor type S)
- RAB36 (RAB36, member RAS oncogene family)
- RAB3D (RAB3D, member RAS oncogene family)
- RALGPS2 (Ral GEF with PH domain and SH3 binding motif 2)
- RIMS1 (regulating synaptic membrane exocytosis 1)
- RLN1 (relaxin 1)
- RNASE2 (ribonuclease A family member 2)
- RNF208 (ring finger protein 208)
- RYR1 (ryanodine receptor 1)
- S1PR1 (sphingosine-1-phosphate receptor 1)
- SCAI (suppressor of cancer cell invasion)
- SEMA3E (semaphorin 3E)
- SERPINI1 (serpin family I member 1)
- SLC2A11 (solute carrier family 2 member 11)
- SLC9A7 (solute carrier family 9 member A7)
- ST6GALNAC5 (ST6 N-acetylgalactosaminide alpha-2,6-sialyltransferase 5)
- STMN3 (stathmin 3)
- THRAP3 (thyroid hormone receptor associated protein 3)
- TMEM209 (transmembrane protein 209)
- TOR3A (torsin family 3 member A)
- TTC21B (tetratricopeptide repeat domain 21B)
- TUBB2B (tubulin beta 2B class IIb)
- VNN1 (vanin 1)
- VPS9D1 (VPS9 domain containing 1)
- XDH (xanthine dehydrogenase)
- ZNF219 (zinc finger protein 219)
- ZNF230 (zinc finger protein 230)
- ZNF391 (zinc finger protein 391)
- ZNF671 (zinc finger protein 671)
- ZNF76 (zinc finger protein 76)
- ZSCAN2 (zinc finger and SCAN domain containing 2)
